# ALK.INSR CPC014 HEPG2 6H:BRD-K50140147-001-02-8:10

Organism: Homo sapiens
Source: KEA3, L1000FWD kinase drug targets library
Content: genes that change under drugs that target the kinase (L1000)

Genes (440):
ABCB6, ABLIM1, ABR, ACAT1, ACP6, ADAM9, ADAMTS5, ADCY9, ADD3, ADGRG6, AFP, AGA, AGR2, AGT, AHNAK, AHSG, AKAP7, AKAP9, ALDH1A2, ALDH1A3, ALDH2, ALMS1, ALOX5, AMDHD2, AMIGO2,
ANKRD10, ANO1, ANXA3, ANXA6, AOX1, AP1G1, AQP3, ARAP2, ARHGEF3, ARHGEF7, ARID4B, ARL6IP5, ASNS, ASPH, ASS1, ATF3, ATIC, ATP2B4, ATP5ME, ATXN1, AXL, BAG2, BAG5, BIK, BPHL,
BRCA1, BRD2, BZW2, C5AR1, C7, CA2, CADM1, CALD1, CALML4, CALR, CALU, CANT1, CAPZA2, CARD10, CARMIL1, CAV2, CCDC86, CCL5, CCL8, CCN1, CCN2, CD200, CD52, CD55, CDC42EP3,
CDK5R1, CDKN1A, CEACAM7, CEBPG, CELF1, CES1, CFH, CGA, CHD1, CHERP, CHRDL1, CIRBP, CITED1, CLCA4, CLK4, CLP1, CLPX, CMC4, COL13A1, COL6A1, COX6B1, CPD, CPVL, CRABP2, CREBBP,
CRIP1, CSNK1A1, CSNK1D, CTSB, CTSH, CXCL10, CXCL14, CXCL9, CXCR4, CYB5A, CYP1A1, CYP1B1, CYP2B7P, DDIT4, DENND5A, DHRS2, DHRS7, DKK1, DLD, DMAC2L, DPM3, DR1, DSG2, DUSP14, DUSP22,
DUSP5, DUSP6, ECHDC2, EDEM3, EFEMP1, EGR3, EIF1AY, ELAVL1, ELF3, ELK3, EMC3, EMP3, ENPP2, EPCAM, ERBB2, ERBB3, EREG, ETV1, EXOSC4, F2R, F3, FABP4, FAM13B, FAM30A, FAS,
FASTKD5, FDFT1, FERMT2, FGB, FGFR2, FGG, FHL1, FILIP1L, FOSB, FOXJ3, FPGS, FUT8, G0S2, GAA, GALE, GAS1, GCH1, GDI2, GLUL, GNA13, GNPTAB, GOLGA8H, GPR18, GRSF1, H1-2,
H4C3, HAUS4, HBB, HDLBP, HEXIM1, HEY1, HLA-DQA1, HMGA1, HNRNPD, HOXA5, HSD17B12, HSP90B1, HSPA1A, HSPA8, HSPD1, ID4, IER3, IFI44L, IGF1, IGFBP1, IGKC, IL6ST, IST1, ISYNA1, ITGA6,
ITPR3, KAZN, KCNJ2, KDELR2, KDM5D, KHDC4, KIF14, KLHL21, KLK7, KRT23, KYAT3, LAMB3, LCN2, LEPROTL1, LGALS1, LGALS8, LIMCH1, LITAF, LPXN, LRRFIP1, LSM6, LUC7L3, MAGEA3, MAGEA6, MAN2B1,
MAOA, MAP3K8, MAPKAPK3, MAPT, MARCHF3, MCL1, MCTP1, MCUR1, ME2, MED13, MED21, MET, MGST3, MKI67, MMP7, MNAT1, MPP1, MPPED2, MSMO1, MT1M, MTIF2, MTMR9, MTSS1, MUC5B, MXI1,
MYCBP, MYL6B, MYOF, NAA60, NAE1, NAP1L1, NAV3, NCK1, NCOA2, NCOA3, NDUFA2, NDUFA3, NDUFC2, NETO2, NME4, NOP10, NOP16, NPRL2, NRIP3, NT5E, NUDT21, NXF1, OASL, OGT, OPTN,
OSBPL10, OSBPL3, P2RX5, PBX3, PCBP2, PCDH9, PDGFD, PDGFRA, PDIA4, PER2, PGK1, PHKB, PHLDA1, PKP2, PLA2G7, PLAGL1, PLK2, PNISR, PNN, PODXL, POLE2, POLR1C, POLR2I, POSTN, POT1,
PPM1D, PPP1R3C, PRAME, PRKCI, PRKDC, PROS1, PRP4K, PRR7, PSAP, PSENEN, PSIP1, PSMD1, PTGER4, PTP4A2, PTPRC, PTPRO, PTX3, PUM1, PXDN, QPCT, RAB2A, RALGDS, RARRES2, RASA1, RBM15,
RBM22, RBM3, RBM39, RBM47, RCN1, RFNG, RGL1, RGS1, RGS2, RHOB, RNF128, RNF13, RNF139, RNF144A, RNF4, RPS5, RPS6KA1, RRAS2, RSL1D1, RXYLT1, RYBP, S100A11, S100A8, SARAF, SCG5,
SCGB1D2, SCGB2A2, SEC23IP, SEC24D, SEC62, SERF2, SERPINE1, SERPINE2, SESN1, SHTN1, SIDT2, SIK3, SLC25A36, SLC30A1, SLC6A15, SMAGP, SMARCD2, SMS, SNCA, SNRPD2, SNRPE, SPEN, SPTAN1, SPTSSA, SQLE,
SRP54, SRRM2, SSR3, SST, STAMBP, SULT1C2, SUMO3, TATDN2, TCN1, TDO2, TENT5A, TGFBI, TGFBR3, THAP12, THBS1, TIMM22, TM2D3, TM4SF1, TMEM106B, TMEM11, TMEM123, TMEM158, TMEM176B, TMEM59, TMOD1,
TMPRSS11E, TMX4, TNC, TNFAIP6, TNFSF10, TOB1, TRMT112, TSEN2, TSKU, TSPAN1, TSPAN13, TSPAN15, TSPAN8, TSPYL4, TSPYL5, TUBB, TUSC3, TXNIP, TXNL4B, UBE3C, UGDH, UQCRB, UQCRH, USP15, USP7,
UVRAG, VAMP1, VCAM1, VCAN, VPS28, VRK1, VSNL1, XIST, XRCC5, XYLT1, YBX3, YTHDF1, ZBTB11, ZEB1, ZNF263
